Organism: Homo sapiens
Source: Harmonizome dataset CMAP Signatures of Differentially Expressed Genes for Small Molecules
Set type: small molecule perturbation
Association: gene-small molecule associations by differential expression of gene following small molecule perturbation
Measurement: gene expression by microarray

Increased expression (100):
AAGAB, ACAN, ADAM22, ALDOB, ANKLE2, ARC, ARHGEF17, BAAT, BMP7, CAPN9, CASP4, CCNP, CD1E, CEBPA, CHAT, CLDN10, CSF2, CSF2RA, CYP2A7, CYP2C9, DLC1, DMP1, DNMT3A, DPF1, EPHB1,
EPS8L1, ESR1, FLJ11292, GNA15, GPD2, GPR15, GPR68, GRM1, H3-4, HAL, HRG, HTR2A, IGLJ3, IL1RN, IL32, ITGA2B, KCNN1, KCNQ3, KLRC3, KRT85, LGALS4, LTBP4, MAPK8IP1, MED25, MMP25,
MNMIP1, MON2, MTHFSD, MYL10, NDP, NHERF2, NME5, NPTX2, NPY2R, NR4A2, NRCAM, ONECUT1, ONECUT2, OR3A3, P2RY6, PCDHB13, PDE10A, PDE6C, PGGHG, PLXND1, PMFBP1, POU5F1B, PRDX2, PRIM2, PROX1,
PTCRA, PTGIS, RASAL1, RGS4, RNF126P1, RNF17, RPH3A, SEMA6D, SLC1A7, SLC44A1, SLCO5A1, SMR3A, SOX2, SPARC, STMN4, SYNGR4, TET3, TNFSF18, TSPAN32, UBXN1, WIPI2, ZCWPW1, ZNF334, ZNF552, ZZEF1

Decreased expression (96):
ABHD17B, ACTG2, ADPRM, AFF4, AGPAT3, AIPL1, ANKH, ANKRD2, APBB3, APH1B, BANK1, BICC1, BRIP1, BTF3P12, C11orf71, CATSPERZ, CBL, CCNJL, CEP41, CES3, CHKB, CISH, CLUHP3, CPNE7, CYBRD1,
DBF4B, DDX60, DECR2, DGKE, DIO3, DPF3, EEF2KMT, ERN2, EXOC5, FKRP, FOXJ2, GABBR1, GALK1, GDAP1, GLS2, GOLGA8B, GRTP1, GTPBP2, H2AC14, H4C5, HS1BP3, IL17RA, IQSEC2, KIAA0513, KLF3,
KLHL12, KYAT1, LNPEP, LOC100286895, MAGEH1, MBTPS2, MLC1, MYOZ3, NAA80, NPHP1, NPIPB15, OGDHL, OSMR, PCYT2, PLAC8, PODNL1, POLR2J2, PRAME, PRELID3A, PTGS2, RAB23, RALGPS2, RASSF1, RMND1, RNF122,
SCD5, SCUBE3, SERGEF, SETD1B, SGK2, SH3TC2, SLC2A10, SLC4A3, SPEG, STK16, SULT1B1, TAF4B, TRAF2, TRMU, TSPAN1, USP20, ZNF10, ZNF41, ZNF428, ZNF480, ZNF573

Set: fenoprofen-3714
